Organism: Homo sapiens
Source: Harmonizome dataset CMAP Signatures of Differentially Expressed Genes for Small Molecules
Set type: small molecule perturbation
Association: gene-small molecule associations by differential expression of gene following small molecule perturbation
Measurement: gene expression by microarray

Increased expression (97):
ADRA1D, AKR1C4, ALDOB, AQP3, BCKDHB, BEGAIN, BORCS6, CALML5, CAMK2G, CCHCR1, CCR4, CDC42, CEACAM5, CGA, CHN2, CLEC10A, CLMN, COL1A1, CORO7, CYP27A1, DCN, DOK5, DTNA, EGR3, EML2,
EXOC6B, EYA3, FAM186A, FANCA, FBXL7, FCN3, FRAS1, GABRA2, GLRA3, GSPT2, H1-6, HBS1L, HFE, HNF1B, HRH2, HSF4, IGHG1, IL1RAPL2, ITGA10, ITGA4, ITPR1, KLHL25, KMT2A, LAT2, LPCAT4,
LTBP4, LUZP4, MAPK10, MBD3, MID1, MMP25, MMP3, MTCP1, MTRF1L, NADK, NFKB2, PARVA, PCSK6, PKNOX2, PMEL, PMFBP1, PRB1, PROC, RBP4, RFPL1, RIMS2, SCUBE3, SDHB, SERPINE1, SGCB,
SHANK2, SHFL, SLC17A2, SLC25A21, SLC6A8, SPATS2L, SPTBN1, STEAP1, STK38L, TAT, TCF4, TNC, TSC22D2, VAMP5, WDFY3, WDR59, WHRN, ZC4H2, ZFP36L2, ZIC3, ZNF235, ZNF324

Decreased expression (98):
CES3, ZNF675, SAYSD1, TENT5C, TAP1, C1QTNF3, FILIP1L, TRNAU1AP, GNG4, LYPD1, WFDC2, F2R, ZNF10, IRF9, GBP2, MYOZ3, GNA14, PITX2, AKR1B10, BST2, QSER1, TMEM209, CTSF, SLC25A40, EHHADH,
CEP97, BRINP2, MRPS18C, IRF6, IFI27, CLEC16A, BAG4, C19orf73, DOC2A, SLC3A1, RPL23AP32, CWC25, FAM114A2, SP1, MDM4, GABPA, LIN7A, P3H1, CLGN, BMP4, ZNF480, YIF1B, ZNF574, GAMT, ELOA2,
PLD2, EIF5A2, GMPR, AHDC1, GPR143, ITGA3, HDAC5, RIPK4, C5AR2, ZBTB39, PTPRU, ZC3H3, MC1R, CRYBB2P1, SPINK5, STAG3L4, CLSPN, SLC8B1, TMUB2, DRC9, RUNDC3B, MBNL3, ZNF253, ZNHIT2, TTBK2,
ISG15, GRTP1, TBC1D17, CHM, MRNIP, RAB3IL1, DNAJC28, WDR62, IFI6, ZNF747, CRY2, ERN2, KAT2A, MTERF4, NPM3, ZBTB48, H3C2, SYCP2, ZNF35, MITF, RSPH14, FKBP10, ZNF205

Gene set: aminophylline-5395
